ESRRA knockdown 96h HEPG2
Homo sapiens, Enrichr library L1000 Kinase and GPCR Perturbations

Set type: genes differentially expressed after knockdown, knockout, mutation or overexpression of the named gene
Resource: https://clue.io/

Up-regulated or higher (300):
AKAP17A, SLC4A5, PDX1, CCDC40, IGF2-AS, NR2C1, PSG7, IDUA, EDA, NPVF, ROS1, COL11A2, ENTREP3, PKDREJ, MAN2B1, GPR50, ZNF335, ECE2, NRXN2, CACNA1F, ASMTL-AS1, ZNF221, EML3, ALX4, TNIP2,
CLCN1, MTA2, NOVA2, NTN3, HFE, MAPRE3, SIRT4, MAPK8IP2, MED25, CEACAM4, DCHS2, PIK3C3, LCP2, OR7E156P, BOK, TAFAZZIN, EMX1, THAP3, MCHR1, SIX5, TET3, IL1B, KCNC1, E4F1, CNGB1,
ARHGEF15, ZFR2, EFR3B, LRRC41, WNT2B, LOC100128640, PCDHA3, CACNA1I, ZNF322P1, ZNF235, SMO, NPHS1, EEF1AKMT2, ESS2, MTMR8, OSBPL7, SLC22A6, GRIN1, WNT6, IL18BP, G6PC2, SH2D3C, ADRA1D, ZNF668, MAPK8IP3,
PPARD, MAU2, TULP1, TONSL, PLCB2, RORB, KCNQ4, RBM6, ATP4A, CRYGA, CCDC33, MC3R, CDKN2A-AS1, CEACAM3, LOC145678, MIER2, NENF, ST3GAL4, CST8, NECTIN1, SNTB2, RFXAP, SEC24B, HYDIN, ADCK2,
IDE, STRN, SLC28A2, PRLH, CFAP74, SLC34A1, NHERF4, ASCL3, MAPK9, MYL10, SLC28A1, SLC26A1, DGCR8, TBX5, SLC39A9, PRR14, OGFR, DGKQ, LZTR1, GSTT4, PITX3, PFKFB2, SETDB1, PRDM5, ZNF614,
CDK3, FAM182B, KSR1, PRPS1L1, TCFL5, SLC8A2, TRABD, CYP7B1, PDPR, PRKCG, KIR3DX1, ACADS, MYO7A, NFKBIL1, ZC3H7B, PTDSS2, ZNF444, BCL2L10, HCG4B, AGRP, DUX1, JAK3, SCNN1G, MYH14, NAGLU,
HLA-DRB6, DLX4, REL, NIPAL2, LINC01565, GRIN2A, PAX7, HCN4, AAK1, CNOT2, BARX1, GNAT3, NUP160, ARNT, OPRD1, KCNE2, IGSF9B, TTC21B, INCENP, CAMK2A, RGS6, CFAP410, MKRN7P, GNAT1, KCNJ5,
CPLANE2, OPRK1, PDGFB, ANAPC2, PDE11A, E2F4, ADM2, RTEL1, RARG, UNC45A, QSER1, C22orf31, BCL2, BRF1, IRF2BP1, ZZEF1, ADAMTS7, CRYBB3, NCOR2, AGAP2, SPACA9, ZNF324B, MBD3, IRS4, RASGRF1,
DNM2, ITSN2, CCDC57, TSSK2, PCDHB1, CYTH3, KLK14, HYAL4, TAOK2, ELL, NFATC4, PODNL1, GPR173, BMP8A, KRT8, ERP44, MTFR1, BTRC, TULP2, PDIA2, SSTR3, ADAM20, PI4KB, CACNA1H, RCVRN,
CCDC134, AVPR1B, GJA8, TTC22, C19orf73, GOLGA6A, GLP1R, GATA2, TBX6, ERICH1, CDK5R1, SEMA4F, FOXJ3, RBPJL, RPS15, ERN1, RUNX2, SLC12A6, SCNN1D, KCNC3, LOC100131510, KRT33B, GUCY1A2, TAF1C, LRP3,
ARR3, ZNF460, PCYT1B, RNF216, CHST5, DNAAF8, MTNAP1, CETN1, MOGAT2, HS6ST1, PRDM10, IGFBP3, PRKAR2A, PTPN12, APOE, ATXN8OS, TSPY1, DTX3, BMP3, ADGRG3, RASSF8, RXRB, SHANK1, CDK20, PIWIL2,
TUBA8, HLA-DOA, CCT8L2, ATG13, SAMD4B, PKD1, P2RX6, SCAND2P, CCDC87, ZNF768, RARB, TBC1D2B, NEU3, HCG9, PRDM9, CIB2, PPP1R37, GRK1, SQSTM1, RANBP3, ADAM30, NXF2, ZNF771, RBM12B-AS1, NCLN

Down-regulated or lower (300):
TAT, TAF6, DIAPH2-AS1, WASHC3, TDRD1, TSR2, RRP15, RPS10, RBX1, HABP4, SLC49A3, SLCO5A1, MGAT4C, SNU13, EXOSC7, RPL27, DDX50, MRPS18B, ZNF143, GNAO1, MIA2, LRRC75B, VBP1, DCAF4, PMF1,
ARHGEF12, PPARA, LARP7, GPATCH4, DYNC1I2, TBL1Y, EXOSC2, TNKS, OR2B2, TMEM186, PBRM1, STMN1, GYPE, DGUOK, TGFBRAP1, RPS3A, ZNF839, FAM149B1, RPL13A, DIS3, SCLY, LIMD1, TFB1M, NUP188, KLRC4,
GAPDH, CRCP, METTL4, ZC3H13, RPS2P45, POLDIP3, EEF1E1, MGC13053, PRPF4, RPS29, SLC25A4, COA1, METTL2B, SMARCAL1, BZW2, NUDC, MBD2, PRPF38B, PCDHA2, QTRT2, ZNF81, EEF1A1, ZNF3, SPATA1, FLOT2,
FAABTP, ZNF23, APC2, NOL10, RPE65, ATP1B4, CMKLR2, SLC16A3, PPP2R5C, ADGRB3, ZBTB14, ADCY2, PRKAA2, LINC00588, BAG5, UBE2L3, LAMB4, GP5, NIPA2, FUT9, GNAI3, TMEM11, GUCA1A, PPP3CB, COX11,
GALR1, GSTO1, KRT19P2, U2AF2, TTC27, PQBP1, DKFZP434C153, RPS2, APAF1, ARAF, RSU1, PAK2, RBL1, SKP1, STAMBPL1, CCDC25, HERC4, SUMO1, HNRNPDL, RNMT, RPS24, TNFAIP1, SF1, RAD51B, ZNF639,
SYNRG, SPACA1, ADRA1A, HMCES, CDH8, KALRN, LOC1720, GTF2E1, ENTPD2, USP49, RPS27, DCTN1, CDY1, VAMP4, NSL1, OPA1, ARMCX4, SH3TC2, CSTF3, RPLP0, ACTR1A, FLJ21369, IQCH, ZNF471, MAGEB3,
SLC35E2A, TP53AIP1, SLITRK2, MECR, RPS23, UFSP2, C1GALT1C1, CAD, METTL5, ALDOA, USP22, NME1, RPS20, ATG16L1, MRPS18C, ZNF24, CDH10, PITPNB, RPSA, PES1, FLJ11292, WDR1, EBNA1BP2, PCMT1, BUD31,
ARF1, URB1, PRKDC, UBE2Z, PCDH11X, PAICS, HNRNPH3, DUS4L, NPHP1, ATP9B, MAGEB4, ATG2B, FAM131B, RAB1A, RNF220, KIAA0087, RFX3, ATG12, KDM4C, OR2W1, STX2, OLIG2, HSD3B1, ZNF613, CATR1,
DHPS, GRIK2, NPAS2, TRAP1, PTPRJ, DLGAP1, GPR75, ATIC, ANXA7, RPS19, LINC01963, RPL32, FASLG, CILK1, MYOZ2, ZNF157, DRG2, SGPL1, TPM1, KLRA1P, ENOPH1, ATF6, ZNF674, SPATA31F2P, APTX,
COPZ1, MCPH1, PKNOX1, HEMK1, HNRNPD, PAK5, ADAMTS20, RARS2, KCNK13, RETREG2, PSMD9, STMN4, TM2D1, FN1, DUSP3, GPKOW, OR11A1, CAMKMT, MYL12A, PRO2012, CFAP44, GPR85, RPS4X, RNASEH1, RPL7A,
SRSF1, IFNA16, NOX3, RAD21L1, ASB1, ICA1, NDUFAF5, MAPK13, TRAV8-3, TMEM254, ZCCHC4, EEF1G, RRP8, RPL7, INTS7, MAPK4, IFNW1, SMIM2, PPIA, FAM13C, HSPA8, TIGD6, RPS18, BCS1L, ACLY,
TRMO, CLASP2, UBE2D2, PLEKHS1, EIF2B5, KCNJ13, OPRM1, TRIM66, RPS12, VAPB, RPL41, HNRNPA3P1, BPESC1, ARIH2, UBE3C, CHTOP, RNF8, OGG1, SNX6, SPAG7, CUL3, EPM2A, AGBL3, AMOT, LMAN2
